Organism: Homo sapiens
Source: Enrichr library Sciplex Drug Perturbation Signatures 2025
Set type: genes differentially expressed after treatment with a drug or compound
Resource: https://jaspar.elixir.no/

Up-regulated or higher (500):
ABCA7, ABCB9, ABTB2, ACACA, ACAD10, ACAP2, ACLY, ACOT7, ACSBG1, ACSL3, ACSL4, ACSS2, ACTG1, ADAM17, ADIPOR2, AFF4, AFMID, AFTPH, AHNAK2, AK1, AKAP13, ALDOC, AMN1, ANKRD27, AP2A1,
AP2S1, APLP2, AREG, ARHGAP9, ARID4A, ARIH1, ARL6IP1, ARMC9, ATG2A, ATG4B, ATP1A3, ATP1B2, ATP2B4, ATP5F1B, ATP6AP2, ATP6V0A1, ATP6V0D1, ATP6V1A, ATP6V1D, ATRN, BAIAP2, BCAP31, BICDL1, BLVRB, BOLA1,
BSG, BTAF1, CACUL1, CALM1, CALN1, CALR, CALU, CAP1, CBFA2T2, CCDC47, CCDC88A, CCN1, CCN2, CCNYL1, CCSER2, CD46, CD81, CDPF1, CEACAM20, CEP290, CEP95, CGREF1, CHD4, CHKA, CKB,
CLASRP, CLCN3, CLEC16A, CLIC4, CLPTM1, CLTA, CLTC, CLU, COL23A1, COL26A1, CORO1B, COTL1, COX15, CPEB4, CPM, CRIM1, CRISPLD2, CRK, CRYM, CSAD, CSNK2A2, CSPP1, CTNNA1, CYP4F2, CYTH3,
DAAM1, DAD1, DAGLB, DCAF10, DCAF7, DCXR, DDIT3, DDX50, DENND4A, DHCR7, DHRS2, DIAPH1, DLGAP3, DNAH12, DNAH3, DNAI1, DNAJA1, DNAJB1, DNAJC1, DNER, DNM2, DNM3, DPM1, DUS2, EDA,
EEF2, EEFSEC, EGFL7, EIF2B3, EIF2S1, EIF4A3, EIF4EBP2, EIF5B, EMC3, ENTREP2, EPRS1, ERGIC2, ETFA, ETV7, EXOC6B, EXT1, EXTL3, FAM13B, FAM222B, FAM234A, FAM91A1, FARP2, FASN, FBH1, FBXL2,
FBXL20, FDFT1, FIRRM, FLNA, FNBP1, FOXK2, FRMD5, FRYL, FTCD, GABRB3, GCLC, GDE1, GDF15, GEMIN5, GLS2, GMCL1, GNG7, GOLGA4, GOLGB1, GPRC5A, GRB2, GSK3B, GSTP1, GTF2B, GYS1,
H1-0, H1-10, H2AC6, H2AZ2, H2BC5, H3-3B, H4C8, HABP4, HADHA, HDLBP, HEATR5A, HECTD4, HELZ, HERC1, HERC4, HIP1, HIVEP3, HLTF, HMGCR, HMGCS1, HSD17B11, HSD17B12, HSP90AA1, HSP90B1, HSPA5,
HYCC2, ID2, IDH1, IDI1, IFT172, IFT88, IGF2R, INPP5A, INPP5K, INSIG1, ITPR2, JPT1, KATNBL1, KCNAB1, KCNH7, KDM5A, KDM5B, KIDINS220, KIF3A, KIF3B, KLHL13, KLHL28, KMT2C, KNTC1, KRT19,
LDAF1, LDLR, LIMA1, LMBR1, LMTK3, LOC112694756, LONP2, LPCAT3, LPIN1, LRP6, LRPPRC, LUZP1, MACO1, MACROD2, MAP2K1, MAP2K3, MAP3K13, MAP3K3, MAPK8, MAPRE2, MARCHF6, MARK3, MCCC1, MED29, MED9,
METAP2, MFSD11, MFSD8, MICA, MICU1, MKNK2, MLEC, MLF1, MLLT3, MORF4L1, MPP2, MPV17, MT1X, MT2A, MTHFR, MUSK, MVD, MYCBP2, MYLIP, MYT1, NARS2, NDUFS1, NEDD4L, NHERF1, NKIRAS2,
NME7, NMT2, NOL10, NOSIP, NPC1, NR1H4, NR6A1, NSMCE2, NUP98, NXN, ORC4, OSBPL8, OTUD7A, OTULINL, P4HB, PABPC1, PANK3, PARP16, PCBP3, PCLO, PCMT1, PCNX4, PCSK7, PCYOX1, PDE6D,
PEG10, PHF14, PHF20L1, PHTF2, PIK3C2A, PIKFYVE, PITPNA, PITRM1, PKM, PLD3, PLEKHB2, PLIN3, PLIN4, PNPLA2, POLR2L, PPFIA1, PPM1E, PPM1G, PPP1R10, PPP1R13B, PPP6C, PRDX1, PRKCB, PRPF4, PRUNE2,
PTEN, PTGES2, PTPN1, R3HCC1, RAB11FIP1, RAB3B, RAB5C, RABEP1, RABGAP1, RABGAP1L, RACK1, RAD51B, RALGAPA2, RARS1, RB1CC1, RBBP5, RBBP6, RERE, RHOA, RHOB, RILPL2, RIMKLB, RNASE7, RNF138, RNF216,
RNFT2, RNGTT, ROBO1, RPL28, RPL38, RPL3L, RPL6, RPL7A, RPL8, RPLP0, RPS16, RPS2, RPS5, RPS8, RTN3, RUVBL2, SAMD4B, SBF2, SBNO1, SCARB1, SCD, SCGB1D1, SEC22A, SEL1L, SELENOI,
SERPINB1, SERPINB9, SERPINE1, SERTAD2, SETD3, SETX, SFTPA2, SGPL1, SH2D4B, SIL1, SIRT2, SKAP2, SKIC3, SKP1, SLC16A1, SLC16A3, SLC25A16, SLC25A21, SLC2A13, SLC2A3, SLC31A1, SLC35D4, SLC38A1, SLC38A12, SLC9A1,
SMCHD1, SMYD3, SNX29, SOD1, SORBS1, SPAG9, SPATA17, SPTAN1, SQLE, SQSTM1, SREBF1, SRGAP2, SRRM3, SSBP2, STAT1, STAT3, STAU1, STC1, STXBP1, SUFU, SUPT5H, SYAP1, SYT12, TAF3, TANC2,
TAOK3, TASP1, TBC1D16, TBCD, TBCE, TCN2, TENM1, TEX14, TFPI2, TGM2, THSD1, TLN2, TMBIM6, TMCO1, TMEM135, TMEM260, TMEM41B, TMPRSS9, TMTC2, TMTC3, TNFRSF10B, TOM1L2, TOP1, TOR1AIP2, TPI1,
TPM3, TPR, TPST1, TRAPPC9, TRIM37, TUBA1A, TULP3, TXNIP, TXNRD1, TYW1B, UBAP2, UBB, UBE2B, UBE2H, UBE4A, UBL4A, UBN1, UBR3, UGGT1, ULK4, USP15, USP49, USP8, USP9X, VCL,
VDAC2, VGF, VPS53, VPS72, VPS8, VTA1, VTI1A, WARS1, WASHC4, WDR37, WDR70, WIPF2, WSCD1, XPNPEP3, YWHAB, ZC3H13, ZCCHC14, ZER1, ZFAND6, ZFP90, ZKSCAN1, ZKSCAN5, ZNF367, ZNF782, ZSWIM6

Down-regulated or lower (500):
FN1, PBX1, STXBP5, QSER1, CTSD, PDE4B, GFPT1, PDE3A, MYADM, NT5C2, EGFR, TET3, GCLM, ABTB3, TNPO1, BBX, TNRC18, TP53, ZNF207, RPH3AL, HNRNPUL1, TMOD3, NTN4, JMJD1C, CPLX2,
CP, GCNT2, RNF145, KYNU, BICD1, SYNE2, MIA2, PATJ, TAOK1, PDS5A, ARHGAP24, NFATC2IP, VIM, OSBPL10, TRIM56, MTCL1, ZMYND8, NRP1, TSPAN14, PRRC2B, RPL13A, PON2, HIPK2, NR3C1, CAPN2,
MKI67, SLC39A11, CFLAR, COA1, SPATS2, BRWD1, LIMS1, PTPRK, FMNL2, DST, EIF4B, PLCE1, TNS3, FILIP1, KRT18, DNAJC22, LRRK1, CYP24A1, NFIB, ARHGAP35, EPB41L4A, SVIL, IMMT, MLLT10, FADS2,
KRT8, ATAD2, EFNA5, IGFBP4, CMIP, CD44, PTPN4, NEDD4, MUC5B, PDE7B, POLA1, PTPRG, DIAPH3, THRB, SH3PXD2A, NFE2L2, PRKCA, PAWR, LITAF, BCAS1, S100A4, BAZ1B, PKP4, LSM14A, LHFPL2,
HDAC8, TMCC1, BIRC6, GLIS3, CUX1, RHOBTB1, ZFHX3, ABCC4, ZNF280D, ASAP1, ATAD2B, ABCC2, TGIF1, EPB41L1, ALDH3A1, NSD2, SH3KBP1, SERPINA2, PTPRM, THSD4, ATP2A2, DIP2B, LARP1, TM4SF1, PHGDH,
ENO1, DUSP16, FTH1, TACC1, TTC17, PALLD, BRCA1, DIS3L, FGG, SMIM44, METTL16, CNTNAP3, CLIP1, GNAQ, EDN1, ARHGAP5, BAZ2B, MAP4, CAMK2D, JUP, ANK3, USP34, VPS35L, MAP3K20, RNF213,
GPX2, ZMYM4, ITGB5, SLC7A11, ITGB1, PCNX2, RAPH1, GNB1, FGD6, SETBP1, ARHGAP11B, NCOR2, EIF4G3, STX8, PTPRJ, ZNF652, MYOF, BAIAP2L1, SH3D19, TMEM87A, KIF21A, TPM4, NAP1L1, TUBA1B, RBM39,
NCOA3, GEN1, VEZT, EYA4, NFIA, VPS13B, SENP6, DUSP4, ATRX, IGF2BP3, ASH1L, EGLN1, CDC42BPA, MBTD1, NCOR1, MCU, AKR1C3, NCOA2, NUP210, TNFRSF1A, CUEDC1, NRIP1, C5, RIN2, CHD9,
CTBP2, FRMD3, HIPK3, CACNA1D, HECTD1, RSPO3, TCF12, NLN, NAA25, TCP11L1, PTPRF, RAB10, PFN1, NSD1, LAMA5, ST6GAL2, SPTBN1, ANXA2, RBPMS, STAG2, SIPA1L3, PAPPA, LIMCH1, GBE1, ZNF609,
S100A10, SETD5, SPINT2, CD151, FGFR1, ANP32A, FLNB, CDC27, KDM3B, MED13L, TBL1X, SLC7A5, CKAP4, SLC22A3, LASP1, MACF1, MED13, PLD5, CSGALNACT1, ZMYM2, CCT3, CALD1, PDE8A, PDE7A, CFH,
LPGAT1, SLC6A6, IPO9, LPP, PLPP1, MTA3, CSTPP1, PPP1R9A, PLCB4, IGSF11, THSD7A, LRP8, LAMB1, NUCKS1, DOCK1, PLCB1, XPO1, SLC23A1, RBM47, TFPI, PDE10A, FTL, GPR39, SLC35F3, ITGA3,
TKT, PTPN12, SLC25A13, TM4SF20, IQGAP2, WDFY3, UBR5, ATP1B1, HDGF, ANXA4, PRKDC, DHRS3, PCDH9, TBL1XR1, TBC1D8, VCAN, LRMDA, ATP2B1, UBTF, PHF21A, FTO, TTC28, TRIO, EPS8, ABCC1,
TMEM156, SRC, IRS2, KIF13B, SPATS2L, DOCK5, LRIF1, CACNA2D1, UGDH, AKR1C1, TACC2, NCOA7, NEO1, GLG1, MUC5AC, MEGF9, RBFOX3, TLK2, SH3RF2, ZNF618, TBC1D5, RHPN2, SHANK2, EPHX1, PDLIM5,
KRT81, PTK2, SH3RF1, DDX56, ALDH3B1, UBE2E1, PCDHB16, MYO10, RBMS1, COL5A2, PDE4D, PARD3, PACS1, ERC2, BMPR1A, KANSL1, PLCH1, KPNB1, BAZ1A, DENND5B, MYO19, ELMO1, XIAP, TUBB, TRAF3,
DAPK1, ADGRG6, SLC25A43, LMNA, DIAPH2, GPRIN3, TMEM117, ASPM, FAM107B, MYO1E, GSR, TANGO6, CCND1, ALCAM, ATP8B1, ARID2, SHLD2, AKT3, GPC6, SCMH1, ARID1B, MTUS1, XRCC5, GPCPD1, HACD2,
PLEKHA5, CENPF, PSD3, ZBTB20, SLCO3A1, NRCAM, OPHN1, AKR1C2, SMAD2, HECW1, KIF13A, MKLN1, MSI2, ARFGEF1, ALG8, MAP1B, EXOC6, SMAD3, ASPH, SHTN1, DENND1A, UIMC1, TJP1, MYO5C, STAT5B,
SRGAP1, CA12, NMT1, IGF1R, WWTR1, ZNRF3, KIFC3, BMPR1B, AGR2, PTGR1, GAPDH, AOPEP, ATXN1, TRIP12, ZBTB38, HIF1A, FZR1, MTDH, LGR4, CREBBP, CNTN1, KRT7, UNK, RPL15, TAPBP,
SMC4, ABCC3, ANXA1, FNDC3B, MPG, ECPAS, PCED1B, RPS19, RUSC2, ARID1A, RRBP1, DNMT3A, N4BP2L2, MGST1, BPTF, RAI14, BICC1, VMP1, USP3, KANK1, ZFYVE9, CNTNAP3B, ARHGEF28, IGF2BP1, APP,
DNAAF9, AGO2, GRAMD1B, EIF2AK2, STRN3, SLTM, WAC, RPRD2, NRG1, KLHL5, DOCK10, PLCXD3, ATE1, KDELR1, MLPH, RFX7, ARHGAP21, AKR1B10, LIMD1, WWOX, WWC1, WNK1, CENPP, EHBP1, SLC3A2,
CYRIB, BCL2L1, MAP7, FBXO17, PTPN9, EXOC4, SLC12A2, NUFIP2, SUCLG2, NQO1, TOP2A, NF1, NPAS2, EVA1C, SEPTIN9, MAML3, MISP, LRP10, PARD3B, SP3, ALDH1A1, GULP1, PCNX1, FOSL1, GRAMD1A

Set: A549 TRICHOSTATIN A 10UM 24H
